Set: Amikacin-160 mg/kg in Saline-Rat-Kidney-14d
Species: Rattus norvegicus
Database: Enrichr library DrugMatrix
Set type: genes differentially expressed in rat or human cells and tissues after a compound
Resource: https://ntp.niehs.nih.gov/drugmatrix/

Up-regulated or higher (334):
Arpin Slc6a8 Atp5pb Ywhag Usp2 Srsf5 Spp2 Ola1 Tmed9 Lamtor4 Slc25a10 Atp5mc2 Tns1 Lgals3 Pold4 Rraga Espn Irak1 Micos10 Pgrmc1 Mgp Hnrnpf Lamp2 Epcam Ntmt1
Slc3a2 Babam2 Wdr13 Pgap2 Uso1 Trak1 Dcxr Cd63 Hfe Enpep Psmb3 Atp6v0b Ggh St3gal6 Gpx2 Eci3 Rhoc Ndufb8 Oplah Akr1b1 Dstn Hspa8 Pkig Tagln2 Sparc
Pitpnb Gstt3 Ldhal1 Tmed2 Pgam1 Npc2 Pklr Apoe Prelid1 Smagp Pan3 Ptprj Acy1 Anp32a Pacc1 Cux1-ps1 Adh1c Gdi2 Clu Crocc S100a4 Rack1 Slco4a1 Slc4a4 Pnpla2
Sf3b2 Fam111a Nme2 Prdx1 Acox1 Hnrnpa1 RT1-Da Cltrn Nherf1 PTHR1 Sdcbp Cxcl16 Tmem252 Mpst Prss8 Slc34a2 Rarres2 Adamts1 Calm3 Tmem41a Tmem183a Gars1 Spp1 Slc37a4 Cubn
Klc1 Mrps25 Acp2 Grn Mrfap1 Serpina3n Fkbp5 Spcs3 Erp29 Rps6 Tyro3 Rpl10 Jagn1 Cxcl10 Fbp1 Cox7b Skap2 Cdhr5 Ctsl Mif Itpa Plpbp Sec11a Rpl39 Rnh1
Rheb Fhl1 Cela1 Crtap Osgin1 Litaf Cops6 Galnt11 Acaa2 Dpp4 Vps25 Nlgn2 Tmem51 Serp1 Anapc2 Odc1 Wdr83os Rab11a Slc44a4 Ppp2ca Cxcl11 Chmp5 Src Bri3 Fmo1
Slc27a2 Col18a1 Ppp1cc Tmem134 Pip4k2c Kctd1 Mpc1 Crat Dao Tpm4 Tuba1b Tspan8 Eif4a1 Vps29 Gnai1 Ndufb5 Olig1 Dram2 Sae1 Prodh2 Slc7a9 Mogs Man2c1 Rbbp7 Ctbp1
Rps3a Ctsh Slc22a2 Tmem150a Bloc1s2 Atp6ap2 Pmpca Havcr1 Slc29a3 Fam98a Snx3 Ciapin1 Tomm22 Manba Cnppd1 Ephx2 Vdac2 Hemk1 Ostf1 Btbd2 Mesd Scamp2 Pgk1 Rab11fip5 Rps15
Gal Uqcrc2 Mcrip2 Rps10 Cpq Elovl1 Copb2 Fbxw5 Cib1 Guk1 Nat8f3 Nedd4l Stat3 Acads Atp1b1 Mpp1 Ythdf3 Tnfrsf12a Etnk1 Fgl2 Myh9 Grhpr Tmem223 Akr1a1 Ethe1
Mgst1 Papss1 Tyrobp Stradb Msrb1 Adam15 Klc4 Ap2m1 Wls Fh Pah Ezr Ppm1b Emc10 Vim Furin Bola3 Tst Ugdh Ywhah Mbtps1 Slc22a5 Acsm2 Tmed10 Ahcy
Copz1 Ptdss1 Mrpl18 G6pc1 Glul Atp5mc3 Tcp1 Pbld1 G0s2 Atp5f1a Slc22a1 Hexa Samm50 Phb2 Tmt1a Psmc2 Psmd9 Mgat4b Gpnmb Cyb561 Psmd13 Lamp1 Timm13 Eif2s1 Psmd2
St6galnac3 Numb Maf1 Slc2a2 Sptbn1 Rab17 Dctn5 Mtarc2 Ctsd Gnmt Rpsa Rps11 Scamp4 Htra1 Prc1 Tsc22d1 Tubb4b Cyp2e1 Minpp1 Stmn1 Map2k5 Cisd3 Emc3 Usp14 Cltc
Rpl32 Sdhb Thnsl2 Zfp524 LOC366772 Xpo7 Tubb5 Spag9 Pccb Ndufaf8 Rpl10a Git2 Eps8 Lamtor1 Slc25a4 Ldha Zdhhc16 Cmbl HIST1H4B Rhbdf1 Psmb7 Nedd4 Slc19a1 Bkgd Ikbkb
Cpeb4 Prr13 Acta2 Anxa5 Acaa1b Rbp1 Fkbp1a Phpt1 Haao

Down-regulated or lower (266):
Nedd8, Perp, Rmdn3, LOC100910973, Ube2b, Dcun1d5, Serbp1, Fundc1, Aldh3a2, Hrg, Mrpl53, Slc25a30, Nit1, Popdc2, Ldhd, Ccl6, Nudt4, Ddit4l, Hprt1, Ankrd13c, Lage3, Sod1, Nit2, Rab11fip3, Mrps16,
Glyatl2, Mrps33, Gsta2, Rcbtb2, Tceal9, Eef1b2, Kmo, Alcam, Psat1, Lsm14a, C20h6orf136, Cert1, Tram1, Canx, Tmem50b, Zc3h15-ps3, Pxmp2, Chtopl1, Krt15, Cops9, Slco1a1, Tacr1, Rnf5, Fcgrt, Zfx,
Ddc, Ndufb11, Nfe2l2, Qki, Tm9sf2, Tmem256, Btf3, Abhd14b, Hmgn1, Cxxc5, Mxd4, Atp6v1a, Cryz, Decr1, Atp6v1c2, Pecr, Marchf6, Ndufv2, Kiaa1191, Ndufa5, Kcna2, Herpud1, Atp5po, C1qbp, Gc,
Gpx3, Defb1, Chd1l, Ndufa3, Mrps5, Ugp2, Entpd4, Lamtor2, LOC690109, Psenen, Vdac3, Glod5, Armc1, Clpx, Banf1, Baat, Dcn, Atp5f1d, Calb1, Col4a5, Ren, Nop53, Cavin1, Pcbp1, Nob1,
Plpp3, Pfdn5, Ak4, LOC685548, Ube2z, Ccni, Cyp4a8, Srsf11, Ddx6, Palm2akap2, Lactb2, Adora3, Pdk3, Gucy1b2, Stard7, Anpep, Rps17, Rnf128, Cfl1, Ammecr1l, Fahd2a, Lyplal1, Tardbp, RGD1564906, Nptxr,
Dusp7, Aldh6a1, Apcs, LOC103690178, Trappc13, Cdh1, Atp7a, Tsc22d4, Wbp2, Gclc, Dpp7, Top1, Fbxo9, Rnps1, Map4k3, Txnip, Agxt2, Ddx50, Echs1, Vegfa, Calml4, Ppp1r1a, Fam20c, Eps8l2, Ivns1abp,
Eif2ak3, Mrpl10, Rpl12, Lrpap1, Pyroxd2, Notch2, Igfbp5, Slc6a18, Atp5f1c, Retsat, Hao2, Dusp3, Sdhd, Rap1gap, Hspa5, Nr2f2, Thada, Wdr1, Sumo3, Sult1c2a, Akr7a3, Pnp, Cd74, LOC494529, Ltn1,
Gbe1, Klk1b3, Ncbp1, Cpd, Eif5b-ps1, Rab29, Ndufs2, Mrps35, Dnaaf9, Tnfsf12, Lyz2, Rnpep, Rps19, Ncln, Fam91a1, Mecom, Pole4, Nfib, Abcb10, Aadat, Vps51, Gclm, Cyp2c11, Inhbe, Mrpl15,
Uba2, Cycs, Scnm1, Ermp1, Txn1, Nap1l4, Vapb, Cggbp1, Acad8, Srrm2, Tmod3, Psmd4, Auh, Mpnd, C17h6orf62-ps1, Rnasek, Dmgdh, Rpl6, Bsnd, Immt, Gstp1, Apoo, Cotl1, Pigr, Nnt,
Vps11, Cryab, Bach1, Tprg1l, Cxcl12, Folr1, Uqcrh, RGD1561181, Crb3, Pxmp4, Gsta3, Gatm, Hmga2, Atp5mc1, Chordc1, Acp5, Id2, Ca2, Rassf5, Snx5, Kank1, Acss2, Umod, Tmem204, Adtrp,
Laptm4b, Ctnnal1, Krt7, Mrps7, Pabir1, Tbc1d14, Ppp2cb, Macrod1, Swi5, Adss2, Acsl1, Rab11b, Ptcd3, Aifm1, Snw1, Washc3
